Microrna-125A-5P Overexpression Human Macrophages GSE104853 1
Homo sapiens, Enrichr library RNAseq Automatic GEO Signatures Human

Study: GSE104853
Set type: genes differentially expressed between conditions of a GEO RNA-seq study

Up-regulated or higher (250):
CARMIL1, CD1C, CGREF1, NAA15, RPS15AP10, NBEA, SOCS6, ARL6IP1, CACNA2D3, SLFN14, KPNA3, CDK6, SERP1, GPSM3, CNOT7, UBB, ACOT7, BCKDHA, CDK20, CTAGE15, RUVBL1, CDC42, RP11-62J1.3, ATP5MC3, EDEM3,
SUPT16H, COXFA4, SBF1, RP11-673D15.9, AC096949.1, LYZ, HRH1, AC243687.1, CH17-478G19.2, DCANP1, SRM, SLC17A9, CORO1A, C5orf24, ZNF583, TTK, HS2ST1, LRRC70, SBDS, PHF6, GET1, CTD-3138B18.4, GGH, ARHGDIA, VKORC1,
GORASP2, ATRIP, RP11-320L11.2, RNASE8, TGFBR1, MGLL, AMMECR1, SLC22A13, NME2, MUC6, SMG1P4, LRP8, SESN3, ZNF525, CHST14, GMFB, XPO5, NRXN1, ME2, VLDLR, POLR3B, CX3CR1, H1-5, HLA-DRB5, HYDIN,
CSNK1A1, AC241377.1, EPRS1, FKBP1AP2, CDKN1B, MTRNR2L4, DYNC1LI1, OTOF, AC005488.11, ARMCX7P, MAP6D1, THSD7A, STEAP3, CAV1, DNTTIP1, RPLP0, RPSAP6, CSE1L, TRO, SMS, CMC1, SRPRB, PAM16, RACGAP1, CANX,
GPD1L, AEBP1, TRUB1, LMBRD1, PPIAP22, PRMT3, GLYR1, RP5-850E9.3, SIVA1, GLO1, GHITM, NRBP1, RGPD8, TMEM256, STRA13, RTN4, RAB44, PALM2AKAP2, ACLY, AC011330.5, RGPD3, ELF4, MEA1, RPL18, STK26,
ZNF34, YWHAB, MAPRE1, MRPS35, SLC25A1, EXOC3, NDUFS4, ZNF622, PGAP2, TTYH3, MEST, HSPD1, FARSB, PRKAB2, LPL, CPSF3, TBX20, VPS26B, RPS23, KTI12, PMPCB, FNDC9, NUTF2, HGSNAT, RUMY2,
ETF1, RIOX2, RRM2, RAD51AP1, YWHAZ, CCSAP, ATAD1, RNPS1, SDAD1, BCAP29, TOP1MT, RP11-1070B7.1, SAMTOR, APBA1, AC127070.1, ST13, PDE1C, GID8, KCNMB1, ODC1, OSBPL7, NUS1, MTCL3, GATM, RANBP1,
TIMM44, DVL3, IVNS1ABP, NBPF6, MAP1A, G3BP2, ZNF518B, CAB39, ATP6V0E2, DARS1, PAQR3, TPD52L2, VAMP3, RP5-1100E15.4, ONECUT2, UBAC1, VDAC1, FDFT1, GTF2H2B, NSF, FUCA1, HMBS, PKP4, CBX3, DLD,
BAHD1, IL9RP3, KAT5, RP3-354N19.3, VDAC2, ERLIN1, ELOVL5, MARVELD2, ZNF81, FAR2, ESRRA, SEC23B, IFT57, HTR7, H2BC4, EIF4G2, SLC39A10, SORD2P, ATP5F1B, TM7SF3, RTL6, ACTN1, CCNB1, VPS28, AL034550.1,
VBP1, SNU13, IARS1, ADK, CCT2, GRWD1, INSIG1, ZBTB18, CTD-2331H12.8, SC5D, PTX3, HMGCS1, FBXO34, RP11-80H18.3, COPS3, PTRH2, SREK1IP1, RAB23, ACTR3, DNAAF5, HIPK1, SELENOT, RTN3, MS4A4E, BMS1P17

Down-regulated or lower (250):
TMED7-TICAM2, CABLES1, LRTM2, CASP10, AC023283.1, AL136097.1, LINGO1, ATP6V0D2, PACRGL, PRRG4, TGFBR2, FUT4, UBE2F-SCLY, AC017081.1, CTAGE6, TMEM86A, ADM2, SRGAP2D, CBLB, FGD2, SAT1, KCNE1, AXL, FBXO48, GCH1,
UQCRHL, LIPA, SPMIP8, TRIM16L, RAB3D, HLA-DOB, BAZ2A, C19orf38, ABRAXAS1, VSIG1, RP11-111M22.2, R3HDM2P2, JUP, PLEKHO1, ZNF470, RP11-544M22.13, TRANK1, CHST12, ANKUB1, ANTXR2, ZNF443, OAZ2, ACP3, ZNF709, PDE11A,
RP11-574E24.3, DTWD2, ISG20, RP11-977G19.10, ETS1, CASP7, FAS, IAH1, GPR180, CNP, PPP1R37, TOR2A, SH3GL1P1, PARP10, SPDYE11, ZNF486, LPAR2, DYNLT1, SRXN1, ZSCAN23, SNTB2, MTUS1, ACAP1, MKNK2, LILRB3,
S1PR2, BCL3, PHB1P19, RP11-2C24.9, GUCD1, CLEC7A, AC017081.3, BCL2L13, RAB13, HIP1R, PCTP, SCN3B, ATP10A, ABC7-42404400C24.1, ARID3B, SLC35E2A, SHLD1, HSPA6, NR1H3, PPP1R13B, CD86, RAD9A, DDIT4, ZC3H12D, LAMP3,
RP5-966M1.4, REXO1, PPP2R1B, IRF1, SERPING1, WRAP53, AL135745.1, PGM5P2, ASIC4, ZNF233, COL27A1, MPEG1, SLC4A8, KLHL38, TNFRSF9, VSIR, SLC35A4, SSTR2, KPNA5, BIN2, SLC37A2, RERE, RP11-216M21.1, DHRS3, NPFFR1,
TRIM60P14, SYT3, DENND6A, CYP4F62P, DOT1L, CACNB3, EIF4EBP2, RP11-958N24.2, CFAP54, TNFSF12-TNFSF13, HYCC2, RSAD2, GBP1, ALDH1A3, AMBRA1, EGLN3, SULT1B1, AC013264.1, GRM6, ACO1, ERBB3, PCDHB13, LYN, ITIH4, GCNT3,
CXCL10, LHFPL5, GSTO2, SMCR8, MAGI1, RP11-537I16.2, GOLGA8T, VPS54, BMERB1, BMF, DRAM2, NLRC5, IL6R, TEX38, BTG2, RAB43, PRR16, CYTH4, ZNFX1, C5AR1, LACTB, ZBTB7A, TNFRSF1B, PATL2, MMP14,
SPACA9, AC008810.1, KLF13, STRN4, DUSP3, KLHDC3, SAMD4A, SNORC, RRBP1, ZNF618, CTD-2026D20.3, SLC25A1P5, AP000705.8, U51561.1, SECTM1, RABL6, KCNE4, CFLAR, DYRK2, SH2D3A, ZNF385A, BAK1, SLC26A6, SF3A3P2, CMKLR1,
RHBDF2, ZC3H11D, NPTX1, ELK1, RP4-635A23.4, C4orf36, APOL1, PLAGL1, HTATIP2, GCNT1, FCGR2C, CNTN2, DUS1L, SH3GL1P2, NRBF2, CLIC5, SYNE2, CH507-9B2.9, PRR34, ARID3A, RP11-201O14.2, TYMP, ATP8A1, SEPTIN4, NPL,
SLC6A8, PTPRJ, TMEM101, GBP4, PLEKHH3, CLN6, DNASE2, DUSP8, TBC1D8B, ADPRH, SLX1B, PAX5, SLFN5, PGR, NEU1, AC011380.8, TMEM72, FEN1, MAP3K11, EIF4BP5, IL10RA, ADAM9, ATF5, DCDC1, GOLGA8B
